# FABP5

Organism: Homo sapiens
Source: CM4AI KOLF21J CRISPRi Gene Perturbation Atlas, Harmonizome

Up-regulated genes (229):
ACSL4, ADAP1, ADGB, AGAP2, ALLC, ALOX15B, AMER2, ANKK1, ANKS4B, APLNR, APOBEC4, APOL6, ARMH2, ART1, ASB4, ASB9, ATAD2B, ATG10, BCL2L15, C10orf67, C1QTNF9, C2CD4B, C2orf68, C2orf78, CASKIN1,
CASS4, CCDC198, CCDC28A, CCIN, CCL5, CD1D, CD33, CDC14A, CDC16, CDKN2B, CELF3, CFAP47, CHRM4, CLEC19A, CLEC20A, CLPS, CNPPD1, CNR2, COG4, COXFA4L2, CSAG3, CTTN, CX3CL1, CX3CR1, CYB5B,
CYP51A1, CYREN, DCT, DGKZ, DKK1, DPP4, DQX1, DSC3, DUSP11, DYNLT4, EIF4E1B, ELOVL3, ERICH3, FAM240B, FBXO40, FH, FIGLA, FIMP1, FMC1, FMR1NB, FNDC5, FOXD1, FOXD2, G6PC1, GALNT5,
GATA3, GC, GCNT3, GCOM1, GHRH, GLYATL3, GNG5B, GNL1, GOLGA6B, GOLGA8J, GPN2, GPR35, GTF3A, H2BC3, HAVCR1, HBE1, HENMT1, HHLA2, HIVEP2, HJV, HMX3, HPR, IFIT1B, IL31RA, INSRR,
INTS11, ISLR, JUNB, KCNA5, KCNJ16, KCNV1, KLHL33, KLHL6, KLK5, KRT17, KRT3, KRT81, LAMB3, LBX2, LGALS2, LGI1, LHX6, LMOD2, LOC124906892, LPO, LRP10, LRRN4CL, LTF, MAB21L1, MAB21L4,
MAGEA2, MAGEB3, MINDY2, MLXIP, MMP1, MORN5, MOV10L1, MRPL42, MRPS18B, MRPS34, MS4A12, MS4A4A, MSANTD7, MVB12A, MYH6, MYOZ2, NLRP14, NOTCH2NLB, OIT3, OR11H4, OR52N5, OR5B12, OR5P3, PCDHA8, PCDHGB5,
PDE6C, PLEKHF1, POLR3H, POLR3K, POTEI, PPIAL4H, PRB1, PRSS1, PSG8, PSMA1, PTGDR2, PTH, PTPRH, PYGM, RAD23A, RGCC, RRAGD, SAA1, SAA4, SBNO2, SCGB3A1, SEMA3G, SERPINB8, SH2D6, SH3TC2,
SIDT1, SIGLEC9, SIM2, SLC17A1, SLC23A1, SLC39A2, SLC39A5, SLC6A3, SMIM41, SMPD1, SOWAHA, SOX18, SPACA5, SPACDR, SPATA9, SPRR2D, TAF7L, TAS2R5, TBC1D5, TBPL2, TEX12, TM4SF1, TMEM121, TMEM132E, TMEM242,
TMEM92, TMIGD2, TP53INP2, TPPP3, TPTE, TRIAP1, TRIM74, TRPM8, TSSK3, TTF1, TUNAR, TXLNG, UNC45B, VMO1, WDR5, WDR83, WNT2B, WTIP, ZAR1, ZC2HC1B, ZFYVE28, ZNF467, ZNF479, ZNF518A, ZNF555,
ZNF592, ZNF593OS, ZPLD1, ZSCAN4
